Organism: Homo sapiens
Source: Enrichr library LINCS L1000 CRISPR KO Consensus Sigs
Set type: genes differentially expressed after knockdown, knockout, mutation or overexpression of the named gene
Resource: https://maayanlab.cloud/sigcom-lincs/#/Download

Up-regulated or higher (247):
A2M, ABCA8, ABLIM1, ACKR1, ADD3, ADGRL2, ADIPOQ, ADIRF, AGAP1, AKR1B10, AKR1C1, AKR1C2, AKR1C3, ALDH1A1, ANKRD27, ANPEP, ANXA4, APH1A, APOD, AQP1, ARHGAP32, ARID5B, ASPH, ATP1A2, ATP9A,
BACE2, BCAT1, BEX1, CA12, CACNA1A, CD69, CDH19, CDK2AP1, CFH, CHEK1, CHPT1, CLEC2B, CNDP2, CNN3, COL15A1, COL1A2, COL3A1, COL5A2, CPQ, CRABP1, CRYAB, CTSZ, CXCL14, CXCL5, CXCL6,
CYB5A, CYP1B1, CYP26B1, DDHD2, DDX21, DDX42, DEFA5, DEPP1, DHDDS, DKK1, DKK2, DPYD, EDN3, EFNA5, EGFL6, EIF1AY, EIF5B, ELF5, EMP1, EPB41L3, EPS8L3, FABP4, FABP5, FABP7, FCGBP,
FGFR1, FHL1, FMO1, FSTL1, FZD4, GABRP, GAP43, GATM, GIMAP6, GLS, GNAS, GNG11, GOLGA8A, GOLGA8H, GPC3, GPX2, GRIA2, GSPT2, HDDC2, HEBP2, HERC2, HMGCS1, HOXD1, HPGD, IFI44,
IFI44L, IFITM2, IFITM3, IGFBP6, ITGA10, ITGA6, ITIH5, ITM2A, JAK1, KCNJ2, KIF1A, KPNB1, KRT14, KRT20, LAMA4, LAMC1, LASP1, LGALS4, LGR5, LMO2, LPL, LRP1, LRRFIP1, MACF1, MAP2K6,
MDFIC, MEOX1, MEOX2, MFAP2, MFAP5, MGLL, MGP, MMP7, MTCL1, MUC13, MUC2, MX1, MYO1E, NME4, NOVA1, NRN1, NRXN3, NTRK2, NTS, OAS3, OLFML3, OPHN1, OXA1L, PAPSS1, PCDH9,
PCSK1, PDGFD, PDHX, PDZD2, PEG10, PEG3, PENK, PLAGL1, PLBD1, PLIN1, PLSCR4, POSTN, PRRC2C, PRSS3, PSAT1, PTGER4, PTGIS, PTPRN2, PTX3, PVALB, RAI14, RBP4, REG1A, REG1B, REG3A,
RELN, RERE, RGS5, RNPS1, ROBO1, ROPN1B, S100B, SCG2, SCRG1, SEC14L1, SELENOP, SEMA5A, SERPINA3, SERPINB5, SFRP1, SLC35G2, SLC4A4, SMAD2, SNRNP200, SORL1, SOX10, SOX11, SPAG16, SPINK1, SPTBN1,
SQLE, SRC, SRPX2, SSPN, STAT5A, STAT6, STC2, STK10, STK39, STMN2, SUV39H1, SWAP70, SYNM, TACC1, TENT5A, TF, TFPI, TGFBR3, THBS4, TIMP4, TM4SF1, TM4SF20, TNFAIP6, TNFRSF11B, TNS3,
TOX, TRIM29, TRIM44, TRIO, TRIP13, TSPO, TSPYL5, TWIST1, TYRP1, UCHL1, UGDH, VPS13C, VTCN1, WASF2, WNK1, WWTR1, XPNPEP1, ZBTB16, ZFP36L2, ZIC1, ZMIZ1, ZNF423

Down-regulated or lower (244):
MAN1C1, INTS6, BASP1, TOX3, AKR7A3, COG7, CLDN7, MLPH, GPATCH2, AMIGO2, TM7SF2, REEP5, ADCY9, CHST15, NXN, MYH3, SLC35F2, PDE2A, ABCG1, PLGRKT, CXCL13, MOSPD1, GPRC5A, COBL, DSE,
NELL2, DEGS1, ENC1, DSTN, CXCL9, PRDX2, EFNA1, LSM5, LSR, APOC1, DIPK1A, RNF167, MRPS2, GPX1, DNAJA3, HDHD3, ACP5, HSD11B1, CETN2, EPHB4, CD14, TMSB15A, SURF1, TNNC2, MRPS33,
TMEM50B, PSAP, FCER1G, ACTN1, SPTSSA, CLEC11A, EZR, IRF7, F13A1, TARP, SLC25A14, TSPAN1, CUX2, CYB5R1, NUDT4, PALLD, MUC16, RBM47, BCAS3, PDLIM3, TM9SF3, CDH1, CAMK2N1, RAP2C, PLAU,
KLK11, ETNPPL, EPCAM, CD4, SHTN1, MYL1, CSRP2, KLHL41, MSMB, IER5, OTULINL, ERI2, EVI2A, FBP1, CSTA, AQP9, SLC39A8, GSTT2, GALNT6, BCHE, ENO2, HTR2B, PDP1, ATP2A1, BAG3,
DENND1B, ATOX1, PPM1D, PIK3R1, C1QB, DCXR, MPHOSPH8, CCNB1IP1, MSLN, ESRP2, RNASE6, SIRT3, SCNN1A, C1QA, SYT17, NKX3-1, RGS10, GZMK, SHMT2, TSPAN12, CTSB, CAP2, ACTA1, TMEM176B, PAEP,
ANXA2, TUBD1, CST7, ZBTB18, RAB25, COLEC11, HEXB, MS4A3, ESR1, CA2, NVL, AQP3, TTN, MXI1, STAR, PRSS8, TACSTD2, MYRF, SLC44A4, WASL, CDKN1A, DES, INHBA, VAMP8, RASGRP1,
SH3BGR, BAIAP2, SHROOM2, VEGFA, ALOX5AP, COL4A5, TNNT1, SLC25A13, PSTPIP2, MARCKSL1, AP1M2, RAB4A, DUSP3, PHLDA2, SUGCT, CCL5, MNAT1, TPST2, CCP110, TIMP1, MRPS16, SAT1, STYXL1, FBXO28, NAT1,
PEX6, RAB20, ABAT, COG2, SDC4, IGFBP2, CNIH1, SH3YL1, SLC15A2, GADD45G, ARG1, DAZAP2, MYLIP, ESRP1, PFKM, CD27, RHOB, RTN2, HSD17B6, IL10RA, FCGR2B, UFM1, HAL, UBFD1, C7,
TNNI2, CRIP2, CCNB1, PRKCZ, CDK14, LCN2, KRT18, GAMT, ELF3, REEP1, ECM1, SMARCD3, ATXN1, S100A8, TIMM9, ATP6V0D1, DLL3, CKB, NSDHL, CKS2, TNIK, DCAF10, CAPN3, SPR, METRN,
CYP2A6, CKM, MB, CD9, BPHL, GREM1, SLN, QPRT, CTSH, PLK2, BIK, CARHSP1, NAAA, SUPV3L1, RRAGD, SIX1, RIPK4, RIN2, ENO3

Gene list: GCKR
